Organism: Homo sapiens
Source: Enrichr library HDSigDB Human 2021
Set type: gene signatures collected for Huntington's disease research
Resource: https://www.hdinhd.org/

Genes (24):
GATA3, SLC17A8, MYBPHL, NPY1R, CP, FGD5, SBSPON, PENK, GPC3, TPH2, LMX1B, SLC32A1, CRNN, FEV, RGS20, GATA2, C4B, C4B_2, TAC3, C4A, COL5A2, ADRA1B, ZG16B, AMBN

Gene list: Markers Of Pontine Raphe Nucleus In Pontine Tegmentum PMID22996553
Study: PMID:22996553
